Gene set: Bromfenac-5 mg/kg in CMC-Rat-Liver-1d
Species: Rattus norvegicus
Database: Enrichr library DrugMatrix
Set type: genes differentially expressed in rat or human cells and tissues after a compound
Resource: https://ntp.niehs.nih.gov/drugmatrix/

Up-regulated or higher (309):
A2m, Abcb11, Abcc6, Acaa1b, Acadl, Acads, Acat1, Acox1, Adh1c, Afg3l2, Aifm1, Ak3, Akr1a1, Akr7a3, Amacr, Amfr, Anapc11, Anapc5, Ang, Aox1, Apoa1, Apoa2, Apoe, Arl1, Atp5f1c,
Atp5f1d, Atp5mc1, Atp5mc2, Atp5pb, Atp5po, Brd2, Bsg, Btg2, C3, C9, Calm2, Calm3, Carhsp1, Cavin3, Cd74, Cela1, Ces1c, Ces1e, Cfi, Cfl1, Cib2, Cideb, Cisd1, Cisd3, Cmtr1,
Col18a1, Cope, Coq9, Cox5a, Cox7b, Cp, Cpn1, Crat, Creg1, Csad, Ctsd, Cxxc5, Cyb5a, Cycs, Cyp1a2, Cyp2c11, Cyp2c22, Cyp2e1, Cyp2f4, Cyp3a18, Cyp3a23-3a1, Cyp4f6, Cyp51, Dars1, Dcxr,
Decr1, Dhrs3, Dio1, Dus1l, Dynll2, Echs1, Eef1b2, Eef1g, Eef2, Emc3, Enpp3, Ephx1, Etfb, Ethe1, Exosc5, Fabp1, Fabp7, Fads1, Fah, Fahd1, Fahd2a, Fbp1, Fbxo9, Fbxw5, Fetub,
Fgb, Fkbp11, Fmo1, Fth1, Fzd5, Gabarap, Gamt, Gars1, Gbe1, Gckr, Gclm, Gdf15, Gjb1, Glyatl2, Gne, Gspt1, Gsta2, Gstm1, Gstt3, H2az2, Hadhb, Hibadh, Hmgcs1, Hmgn1, Hpn,
Hrg, Hsd17b12, Hspb3, Hspe1, Ibsp, Ier2, Igfbp2, Ilk, Insig2, Ip6k1, Irak1, Itih3, Kdelr1, Khk, Klkb1, Lamp2, Lamtor2, Lcat, Ldha, Ldhal1, Macrod1, Mag, Me1, Mfn2, Mif,
Mlycd, Mpc1, Mpp1, Mrpl11, Mrpl17, Mrpl27, Mrpl45, Msmo1, Mterf4, Naa60, Napa, Ndufa3, Ndufa5, Ndufb5, Ndufb7, Ndufs7, Ndufv2, Ninj1, Nit1, Nme1, Nme2, Nomo1, Nop53, Nop9, Npm1,
Nqo1, Nr0b2, Nrep, Nsdhl, Nubp1, Nudt7, Nupr1, Orm1, Osgin1, Oxa1l, P4hb, Pacc1, Pdia3, Pdk2, Pebp1, Peli1, Pemt, Pgk1, Pigr, Pklr, Plbd2, Plekhb1, Plg, Plpp2, Pmpca,
Pnrc1, Polg, Polr2i, Pon1, Ppdpf, Ppp2cb, Prdx1, Prdx2, Prph, Psat1, Psma2, Psma6, Psmb3, Psmc1, Psmc4, Psmd2, Psmd4, Psmd6, Psmg1, Pts, Rack1, Rad23b, Raly, Rbbp7, Reep6,
Retsat, RGD1561181, RGD1565157, Rnf10, Rnf103, Rnf130, Rpl10, Rpl10a, Rpl12, Rpl23, Rpl29, Rpl32, Rpl39, Rps10, Rps11, Rps19, Rps20, Rps3a, Rps5, Rps6, Rps8, Rpsa, Scarb1, Sdf4, Sec11c,
Selenbp1, Selenoh, Selenoi, Serpina3c, Serpina3m, Serpina7, Sert1, Sigmar1, Slc10a1, Slc22a1, Slc22a18, Slc25a10, Slc25a3, Slc25a30, Slc27a2, Slc38a3, Slc66a2, Slc6a13, Smad5, Snrpel1, Sod1, Son, Sparc, Srrm2, Srsf5,
Stard10, Stmn1, Suclg1, Swi5, Taldo1, Tmbim6, Tmcc2, Tmed9, Tmem14c, Tmem150a, Tmem176a, Tmem205, Tmt1a, Tpt1, Trap1, Trappc1, Ttn, Tuba1b, Tubb4b, Txn1, Ubqln1, Ugp2, UGT1A6, Uqcrc2, Uqcrh,
Urah, Usf2, Vdac2, Vtn, Wbp1l, Wdr83os, Xpo7, Ybx1, Ybx3

Down-regulated or lower (291):
Ppp2ca Acad8 Tmem254 Itih4 Tmed2 Pecr Stt3b Depp1 Adtrp Ndufb10 Ltbp4 Uqcc2 Mgat4b Sdhd Clns1a Mdfic Ammecr1l C1qa Rnf5 Alcam Pnp Cdc50a Proc Dram2 Pdia5
Cyp2c6 Azgp1 Sult1a1 Npc2 Pdia4 Alb Stag1 Mrps11 Ppp1cb Nus1 St3gal6 Mrpl9 Smim14 Zfx Tfrc Nnt Polg2 Ssr2 Havcr1 C13h1orf115 Mpnd Kdelr2 Herpud1 Nit2 Gnmt
Use1 Abhd2 Slc7a9 Vps51 Enpp1 Adhfe1 Canx Naxe Clk4 Cmpk1 Sc5d Tomm22 Etf1 Akr1c14 Gnpnat1 Anxa1 Map2k5 Mbl1 Tob2 Kcna2 Phb2 Dnaja2 Usp33 Serbp1 Bzw1
Cd99l2 Rnf19a Tst Ephx2 Aldh3a2 Dnajb9 Snx3 Mgst1 Tsc22d1 Cstb Hebp1 R3hdm2 Arf4 Fcna Ddx42 Atp1b1 Msrb1 Pfdn5 Stat2 Slco1a1 Uso1 Scp2 Mtarc2 Sf3b2 Nek7
Ndfip1 Arl8b Pyroxd2 Selenow Jpt2 Cpb2 Clp1 Rraga Mrpl16 Pon2 Scn4a Ncln Spcs3 Popdc2 Ivns1abp Pttg1ip Ddx50 Erlin1 Gnai3 Cd302 Adamts1 Tcp1 Cyp7a1 Acly Tln2
Cmbl Mtch2 Kmo Kcne2 Prl3a1 C18h18orf32 Trappc13 Hmga2 Papss2 Rida Tmem256 Ftcd Selenop Pxmp2 Atp5mc3 Thap3 Hp Apcs Apoo Ssx2ip Lgals8 Lypla1 Sod2 Gsta3 Mfsd2a
Abi1 Mogs Slc40a1 SULT1C1 Tat Ccl6 Rbp1 LOC679725 Adi1 Maob Baat Cxcl9 Sds Hacl1 HIST1H4B Usp18 Gck Uba2 Cyp2a2 Mcee Thada Fndc3a Creld2 Sec23b Cops9
Inhbe Stat3 Pck1 Stac3 Ddx6 Rmdn3 Glod5 Cdh17 Tacr1 Comt Psme1 Slc2a2 Manf Cxcl12 Pah Nipsnap1 Tspan12 Ugdh Hp1bp3 Tmem50a Acox2 Ei24 Cept1 Acss2 Serpina10
Srd5a1 Ppif Sult2a1 Acadm Rab11a Cpeb4 Mat1a Pmvk Tmem97 Grhpr Zfp354a HSD3B Isca2 Stbd1 Pfkfb1 Serp1 Ahcy Aadac Gchfr Hnrnpm Abca8a Tgoln2 Icam1 Fmo5 Serpind1
Mtarc1 Tmed10 Hspa8 Akr1d1 Dstn Prdx4 Mrps5 Acadvl Tsku Adora3 Enpep Wfdc2 Snx24 Serpina3n Avpr1a Gc Grpel1 Gdi2 Lias Bckdhb Lman1 C2 Dhtkd1 Map4k3 Hspa5
Acsl4 Ppa1 Cdo1 Eif5 Ccdc126 Haao Ubl3 Cth Ugt2b15 Dgat2 Spp2 Hsd17b6 Sdc2 Mmp2 Dpyd Mrps31 G6pc1 Cdh1 Pgap6 Dnajc15 Tyrobp Il6r Ndufb8 Anp32a Dst
Fgf9 Marchf6 Hao2 Tmed7 Cltc Ghdc Sar1b Pabir1 Zfand6 Psma4 Hadh Slc19a2 Jade1 Bri3 Sult1e1 Prodh1
